# CTSF

Organism: Homo sapiens
Source: Enrichr library LINCS L1000 CRISPR KO Consensus Sigs
Set type: genes differentially expressed after knockdown, knockout, mutation or overexpression of the named gene
Resource: https://maayanlab.cloud/sigcom-lincs/#/Download

Up-regulated or higher (247):
ABHD4 ACKR3 ACSL1 ADH1B ADIRF ADRB2 AGTR1 AIM2 AKR1C1 AKR1C2 AKR1C3 ALB ALDOB ALOX5 ANPEP AOC1 APOB APOD ARHGEF40 ARNT2 ASAP2 ASNS ASPH ASPN ASS1
ATF3 AZGP1 BASP1 BEX1 BIK BRD4 BST2 BTG1 C1QA C1QB CAMK2N1 CCL19 CD163 CD40 CD44 CDC42EP3 CDK6 CDKN2A CEACAM5 CEACAM6 CEBPB CFB CFD CHAC1 CHGB
COL14A1 COL15A1 COL6A3 COMT CORO1B CPA3 CST1 CST2 CST4 CTSH CXCL10 CXCL11 CXCL13 CXCL8 CXCL9 DAXX DDAH1 DNAJA3 DST DUSP6 EGR1 ETS2 FABP4 FABP5 FBLN1
FBN2 FGFR2 FKBP1B FOXF1 FOXF2 FXYD3 FZD2 G0S2 GABRE GADD45A GBP1 GBP2 GC GEM GOLGA8A GPNMB GPX2 GREM1 GRIA2 GRK5 HEPH HIRA HLA-F HMG20B HMGA1
HNMT HOXA10 HOXB2 HOXB6 HPGD HSD17B2 HSD17B6 HSPA1A IDO1 IFI27 IFI44 IFI44L IFI6 IFIT1 IGF2BP3 IGFBP5 IL15RA IL1B IL2RB IL6 IRF9 IRS1 IRS2 ISG15 ISG20
ITPR3 KIF2C KRT18 KRT19 KRT8 KYNU L1CAM LAMB3 LAP3 LCK LGALS3BP LGALS4 MAGEA3 MAGEA6 MAOA MEIS2 MET MFAP4 MGLL MICALL2 MID1IP1 MME MMP1 MMP2 MT1E
MT1G MT2A MX1 MX2 MXRA5 NAV2 NEBL NIT1 NRIP1 NT5E OAS3 OGT PDGFC PDLIM1 PDLIM4 PEG10 PFDN4 PFN2 PHACTR2 PJA1 PLAT PLAU PLIN2 PLPP3 PLXNA1
PLXNB2 PMP22 PPARG PPL PRRC2C PTBP2 PTK2 RGCC RHOBTB3 RIN2 RND3 RNF128 ROBO1 RSAD2 RTN2 RUNX1T1 SAP30 SERPINA1 SERPINB5 SERPING1 SFRP1 SHOX2 SLC15A3 SLC24A3 SLC7A1
SLC7A8 SLCO4A1 SLIT2 SMARCC2 SNAI2 SOCS1 SOX9 SPEN SPINK1 SPOCK1 SRSF4 ST18 STC2 STK26 STK39 STX4 SYBU TAP1 TAX1BP1 TBX3 TENT4A TENT5A TFF3 TGFB1I1 TGFBI
TGFBR3 TGM2 TIMP3 TMEM176B TNFRSF21 TOX3 TPSAB1 TPSB2 TRIB1 TRIB3 TUBA4A TYMP UPF3B UTP14A VEGFA VPS13B WEE1 XAF1 ZBTB16 ZCCHC2 ZMIZ1 ZMYND8

Down-regulated or lower (245):
KLK7, FJX1, BIN1, CALML5, HEBP1, GRAMD1C, TLR4, PPP1R2, NSG1, NNMT, ACSBG1, SDHAF3, ID3, TNFAIP3, KIF5C, PRMT1, ANXA6, ASH2L, PI3, DRC9, FCGBP, PCCB, RCBTB2, CHL1, DIRAS3,
AK4, ATP6V0E1, ARPC5, NPIPB3, PDE4B, MAP2K6, TSPYL5, TYRP1, KLF2, KLK5, TMED9, UGT2B17, EPHA4, NLRP2, PLIN3, LCN2, CHST15, KLHDC8A, AQP3, CASP10, MYOM2, SH3TC1, HOMER2, ABCA12, GLRX5,
FAM20B, PIMREG, SPINT2, UCHL1, RBM47, RASSF2, RBM38, SLC22A4, NKX2-2, ARL2BP, ATP5F1C, TMEM38B, RPP40, RABIF, DEFB1, SERPINA3, STK10, APPL1, CCDC198, KIF20A, BCL11B, AMACR, CYBA, MIPEP, PDLIM3,
PNMA2, LAT2, PROM1, GUCY1B1, ABCG2, DSG1, CWH43, TOR1A, EMX2, STEAP1, AHCY, CA2, SPARC, RARRES1, CCK, CSPG5, SPAG1, PJA2, POLE3, FBXO11, YTHDF1, UGT2A3, BBOX1, CA12, CENPE,
PPP1CB, ID4, RGS10, GLTP, FLG, AKAP7, GREB1, ATP6V1D, GFAP, DNTT, BHLHE41, SPINK2, NRGN, DEGS1, MPHOSPH9, JPT1, MSMO1, SOSTDC1, BMP6, CLIC3, GALNT14, METRN, VAMP8, MFAP3L, CFI,
VCAM1, PLK1, ZSCAN31, ACAT2, OGFOD1, HOPX, CRYAB, DHFR, SLC17A3, CDC42, WWTR1, PMP2, DHCR24, SLC47A1, SLC34A2, FABP7, TF, COX16, CDCA4, RBP1, MB, SLC3A1, SCGB2A1, AMPD1, KLK8,
CBFB, LIG1, DLGAP5, SLPI, MUC4, SIRT3, VWA1, MAP7, S100A10, CNR1, CLEC11A, EEF1A2, LTF, BSPRY, IL13RA2, GLDC, CD1E, LAPTM5, PRR7, SERPINB3, GPD1L, RAB4A, LGALS1, RFC2, TMOD1,
SPON1, LAMP5, UQCRC2, SLC4A4, MEF2C, ENC1, ADGRG6, NUSAP1, MMRN1, SULT1B1, NDUFA8, NRN1, SLC1A1, NME5, SRR, TMEM168, ALDH3B2, ASRGL1, KLK6, F12, KCNJ16, DOK5, SLN, PCYOX1, PADI2,
CLCA2, CLCA1, DAPK1, NPC2, MYH10, ACTN2, FGFR3, KRT10, TEAD4, CX3CR1, IMPA2, RNASET2, EIF4A1, RBM3, MLF1, NDN, S100A7, CDH6, ADGRE1, CRIP1, KCTD12, LY6D, CALCRL, PRKCQ, SHCBP1,
SFTPA2, SERHL2, SLC15A2, AQP4, RETREG1, AKIRIN1, FXYD2, CYTL1, UBE2G2, ACSM3, GRB14, RELB, DHCR7, TFPI2, CDH2, KRT1, PDZK1IP1, ACLY, CRIP2, HAVCR1
